# Mef2d Retina Knockout GSE61389

Organism: Mus musculus
Source: Enrichr library RNA-Seq Disease Gene and Drug Signatures from GEO
Set type: genes differentially expressed between conditions of a GEO RNA-seq study
Resource: http://www.ncbi.nlm.nih.gov/geo/

Up-regulated or higher (499):
1700028B04Rik, 1700029F12Rik, Cfap96, Fam177a2, Plscr1l1, 1810049J17Rik, Prss3b, 2310022A10Rik, 2410024N13Rik, Zfp1006, Zfp979, 4921513I03Rik, Fimp1, 4930465K10Rik, Ct55, Alyreffm1, 4932414N04Rik, Brd8dc, Tex52, Zfp1007, Tasl, Zfp1008, Creb5, Fcgbpl1, A630010A05Rik,
Pate14, AA623943, Acnat1, Acsm2, Acss3, Actn2, Adamts4, Adgrg4, Adrb2, Ahcy, AI182371, Aicda, Akr1cl, Aldh3a1, Alpk1, Amd-ps3, Ankrd2, Apoa2, Apoc4, Apol7b, Aspa, Atp10b, Atp2c2, BC035947, BC053393,
Bglap3, Birc5, Btg3, Btnl9, C030048H21Rik, Zfp972, C5ar2, C8a, CAAA01147332, Calml4, Capn6, Caps2, Ccdc107, Ccdc116, Ccdc175, Ccdc60, Ccl24, Ccl28, Ccr2, Cd1d2, Cd247, Cdcp1, Ceacam20, Cep112, Ces1f,
Cfap45, Cirsr, Cldn23, Cldn34c1, Clec4a2, Col5a3, Crp, Csn1s2b, Csn3, Ctrc, Cxcl15, Cyp26a1, Cyp2j5, Ddc, Ddx3y, Dhrs9, Dnah14, Dock8, Drc12, Dscc1, Dsg2, Dynlt1-ps1, Eif2ak2, Eif2s2, Eif2s3y,
Eif4a1, Eif4ebp1, Esp6, Zfp971, F2rl2, Fabp7, Fanci, Fcgr3, G430049J08Rik, Gabra2, Gal3st4, Galnt2, Gata4, Gata5, Gcm1, Gja8, Gjd4, Gje1, Gm10033, Krabd5, Gm10108, Gm10123, Gm10132, Gm10146, Gm10171,
GM10172, Gm10177, Gm10297, Gm10323, Gm10330, Gm10357, Gm10443, Gm10490, Gm10509, Gm10557, Gm10600, Gm10654, Gm10705, GM10800, Gm10842, GM10974, Gm10985, GM11011, GM11027, Gm11231, Gm11546, Uba52rt, Gm11868, Gm12106, Gm12161,
Gm12338, Gm12573, Gm12586, Gm12751, Gm12783, Gm12889, Gm12895, Gm12896, Gm13002, Zfp987, Zfp991, Zfp982, Zfp984, Gm13301, Gm13302, Ccl21f, Gm13378, Gm13384, Gm13456, Gm13642, Gm13922, Gm14018, Gm14117, Gm14282, Gm14288,
Gm14303, Gm14305, Zfp973, Zfp1003, Gm14416, Zfp967, Gm14448, Gm14567, Gm14569, Sms-ps, Gm14822, Gm15074, Gm15185, Gm15280, Gm15387, GM15662, Gm15807, Gm15878, Gm15899, Gm15971, Gm16223, Gm16503, Gm16588, Gm17081, GM17374,
GM17420, GM17545, A830082N09Rik, GM17571, GM17661, Gm17969, Gm17970, Gm18186, Ubb-ps, Gm19203, Gm19280, Gm20111, GM20390, Gm20431, Gm20537, Gm20689, Potefam3b, Ccl21d, Ankrd40cl, GM21961, Gm21985, Gm2541, Gm26712, Gm2673, GM28046,
Gm28551, Gm28925, Gm2897, Gm29288, Gm3055, Gm32102, Ndufb4c, Gm3375, Gm3383, Gm3558, Gm3755, Gm38261, Gm38317, Pdcd5-ps, Gvin2, Zfp969, Gm42791, Gm42857, Gm42915, Gm4297, Gm4332, Gm43596, Gm43743, Gm43941, Gm44060,
Gm44212, Gm44524, Gm44650, Gm44790, Gm44821, Gm44922, Gm44954, Gm45140, Gm4617, Zfp968, Gm4724, Gm4767, Gm5089, Gm5108, Gm5815, Gm5859, Gm5884, Gm5931, Gm6092, Gm6198, Gm6254, Gm6293, Gm6352, Gm6473, Gm6501,
Gm6710, Gm6741, Gm3973, Gm6902, Gm7309, Gm7329, Gm7367, Gm7488, Gm7609, Gm7887, Gm8186, Gm8199, Gm8203, Gm8325, Gm8473, Gm8502, Gm8506, Gm8730, Gm8809, Gm9442, Gm9762, Pam16l, Gm9843, Gm9845, Gm9949,
Gpr35, Grip2, H2-Q6, H2ac11, H2ac15, H2af-ps2, H2ac4, H2ac6, H2ac7, H2ac8, H2bc14, H2bc9, H2bc18, H3c3, H3c6, H3c7, H4c11, H4c2, H4c6, H4c9, Hba-a2, Hes2, H2ac10, H2ac22, H2bc24,
H4c18, Hmgb2, Hmgn2, Hmgn2-ps1, Hnrnpa1, Hoxc4, Hsf2bp, Ido1, Iigp1, Il18rap, Il21r, Il2ra, Il4, Il6ra, Inhbb, Insrr, Jaml, Kcnk6, Kcnn1, Kdm5d, Kif19a, Kpna2, Krt12, Lars2, Lin28a,
Llph-ps2, Lpcat2b, Lrrc17, Lrrc63, Lsm5, Lvrn, Mapk15, Matn4, Mboat4, Mcm6, Mesp1, Mesp2, Mfap2, Mmachc, Mpo, Mpzl2, Mrpl23-ps1, Mrpl48-ps, Ms4a10, mt-Atp8, mt-Co2, mt-Nd3, Mx1, Mybpc2, Myo15b,
Napsa, Ncapd2, Ndufa1, Neurl3, Nlrc4, Nlrp6, Nlrp9c, Oas1b, Or6z1, Or12j5, Or52a24, Padi6, Pdlim3, Phxr4, Pkd2l2, Pnp2, Pou1f1, Ppp2r3d, Prokr2, Proser2, Prb1b, Prss30, Psg25, Ptk6, Ifi208,
Ifi209, Rab44, Rag2, Rassf2, Rbm8a2, Rbpj-ps3, Rdh16, Rdm1, Ren1, Rhbdl2, Rhoh, Rhox4b, Rhox4c, Rhox8, Rnf225, RP23-234F23, RP23-316L10, RP23-354L18, RP23-402O17, RP23-417L14, RP23-99L5, RP24-229E19, RP24-502D8, Rpl10a-ps1, Rpl14-ps1,
Rpl15-ps3, Rpl24, Rpl27-ps3, Rpl30-ps8, Rpl31-ps8, Rpl34-ps1, Rpl35, Rpl39, Rplp0-ps1, Rps12, Rps12-ps26, Rps12-ps9, Rps12l1, Rps13-ps1, Rps15a-ps8, Rps16-ps2, Rps19-ps3, Rps23, Rps25, Rps27a-ps2, Rps27l, Rps3, Rps3a2, Rps3a3, Rsph3a,
Scin, Sco2, Sell, Serpinb13, Sgcg, Sh2d4a, Six1, Slc10a2, Slc22a19, Slc27a2, Slfn9, Smc3, Snurf, Sp110, Spata33, Strc, Styx, Sult2a7, Svep1, Sycp1, Tbxas1, Tex13b, Tgtp1, Tgtp2, Tmbim7,
Tmem45a2, Tmem92, Tmprss11a, Tmsb15l, Tnfrsf26, Tnfrsf8, Tpt1-ps3, Trim6, Trim63, Txk, Ugt3a1, Uox, Uty, Vegfd, Vmn2r-ps114, Vmn2r129, Vmn2r88, Wnt9a, Xkrx, Zc3h12d, Zfp813-ps, Zfp97, Znf41-ps, Zscan4d

Down-regulated or lower (499):
AC149090, Pias3, Vsx2, Kdm5c, Matr3, Wdr6, Plxna2, Zfp444, Lrrc8b, Mtcl1, Wdfy3, Zbtb4, Tomm20, Herc2, mt-Cytb, Plekhb2, Trafd1, Atp1a3, Psap, Tma7, Ap1b1, Rd3, Scamp5, Ttc14, Msi1,
Slc1a2, Gnb3, Eno2, Nf1, Spock2, Ca2, Ccni, Rnf14, Kdm5b, Zfp106, Eif5, Actb, Sv2b, Epb41, Prnp, Gpx4, Ctbp2, Prph2, Ddb1, Hnrnpk, Syngr1, Rpl10a, Canx, Stx3, Adcy1,
Neurod4, Srrm2, Nfasc, Add1, Gm28437, Tspyl4, Ldha, Rp1, Son, Aipl1, Aldoc, Prom1, Mecp2, Cds2, Ube3a, Camsap2, Cplx3, Rgs9, Sqstm1, Ric8b, Gramd1b, mt-Atp6, Fryl, Kif1a, Sparc,
Agpat3, Bsg, Smg1, Calm2, Mbnl1, Kif21b, Prkacb, Gdi1, Ybx3, Lin7a, Gm10259, Top2b, Ablim1, Usp34, Cadm2, Cltc, Hsp90aa1, Rbp3, Mdh1, Tulp1, Aplp2, Bbs9, Oaz1, Ndrg4, Cnga1,
Uckl1, Ap2b1, Zfp488, Gas7, Nrl, Ppp1cc, Impg2, Hnrnpu, Slc17a7, Mcf2l, Atp11a, Sag, Pex5l, Mtrnr2l7, Ubc, Cngb1, Fam169a, Map2, Hsp90b1, Smarca4, Opn1sw, Fbxl5, mt-Co3, Srp54b, Kdm4c,
Podxl, Hipk3, Chd4, Fam161a, Mga, Rp1l1, Nbea, Tln2, Usp9x, Dlg2, Maged1, Tubb2a, Ube2d3, Aldoa, Ttc3, Camk2d, Apc, Ctsd, Apbb1, Ubb, Sphkap, Snrpn, Pcdh15, Zwint, Snap25,
Pcbp3, Rps3a1, Chd7, Gm42785, Cadm1, Cadps, Syp, Ahi1, Atp6v0a1, Ywhab, Ankrd17, Rs1, Pafah1b1, Sv2a, Ptprs, Pitpnm3, Ppp2ca, Tnks2, Trip12, Ktn1, Kif5a, Ubr5, Zfp644, BC027072, Gnas,
Kif1b, Stxbp1, Taok1, Slc4a7, Casz1, Kidins220, Gpm6a, Arhgef26, Aco2, Pgam1, Slc6a1, Pcbp2, Zfp638, Ank3, Hk1, Tdrd7, Pfkp, mt-Co1, Rpgrip1, Pdc, Nadk2, Gucy2e, Klc1, Ip6k1, Cfl1,
Jmjd1c, Ncor1, Syne2, Dpysl2, Camsap1, Mllt6, Dnajc5, Tnpo1, Tcf20, Amph, Fat3, Rcvrn, Etnk1, Rlbp1, Bltp1, Purb, Tubb5, Rhot1, 6820431F20Rik, Gm21092, Rps4x, Tsc22d1, Trak2, Ttyh1, Slc16a1,
Sgip1, Sf3b1, Gpi1, Rab3gap1, Snrnp70, Ralgapa1, Slc38a3, Gm10182, Rpl3, Ywhaq, mt-Nd2, Cacna2d4, Madd, Fam168a, Ddx17, Lpgat1, Rdh12, Impdh1, Cntn1, Kcnb1, Hsp90ab1, Pla2r1, Ap2m1, Ncoa2, Grina,
Hacd3, Gpm6b, Pten, Ush2a, Med13, Crx, Tspan3, Slc24a1, Strbp, Rev3l, Tulp4, Nr2e3, Arhgap35, Sptbn1, Uba1, Syt1, Atp6v0e2, Cul3, Klhl18, Bin1, Pclo, Map4, Dlg4, Noct, Katnip,
Plekhb1, Bicdl1, Rsrp1, Abi2, Lsamp, Nopchap1, Eef2, Laptm4b, Macf1, Hook3, Rbm39, Srsf5, Clasp1, Lbhd1, Mlf2, Kcnv2, Zdhhc5, Uhmk1, Mef2d, Lrit1, Ppp2r1a, Slc38a6, Jam2, Man2a2, Eif4h,
Pea15a, Rtn4, Nlk, Vldlr, Eif2s3x, Hook1, Nsd1, Osbp2, Nefl, Dkk3, Esrrb, Dpysl3, Rab6a, Atp6v1a, Nsf, Gm28661, Zfr, Acly, Slc12a6, Clstn1, Pcmtd2, Atp2b1, Adipor1, Gucy1a1, Tpi1,
Gm17131, Herc1, Zranb1, Atp1a1, Napb, 6430548M08Rik, Cst3, Calb2, mt-Nd1, Tuba1b, Slc12a5, Icmt, Wnk1, Dnmt3a, Clcn3, Eno1b, Ubr4, Tlcd3b, Scd2, Aak1, Prkca, Lrtm1, Skp1, Ncam1, Bzw1,
Rplp0, Serinc1, Tub, Map1a, Crocc, Prkar1a, Arhgap5, Atp6v1b2, Frmd4b, Msi2, Tcf25, Huwe1, Pkm, Impg1, Hcn1, Vopp1, Slc25a4, Eef1a2, Stard7, Mbnl2, Ptpn4, Stag2, H3f3a, Lgalsl, Elovl4,
Mkln1, Eif4g1, Gm42927, Hmgn1, Zfp207, Ranbp2, Ank2, Dctn1, Eef1a1, Usp33, Plch2, Epb41l2, mt-Nd4, Ctnnb1, Gngt1, Agap1, Uba52, Ndrg3, Ddx3x, Slc1a3, Ap2a2, Gnao1, Gls, Gprasp1, Kif5c,
Ogt, Rom1, Unc119, Ndnf, Dmxl1, Cacnb2, Rho, Dmxl2, Ndrg1, Cplx4, Gapdh, Dync1h1, Calr, Prpf8, Apoe, Ddx5, Fyco1, Trpm1, Map1b, Cdhr1, Ckap5, mt-Nd5, Cpe, Dcaf7, Clasp2,
Cdr2, Nono, Fgd4, Dnm3, Hspa4l, Herc3, Ppia, Lamp1, Rufy3, Rpl7, Prox1, Slc6a6, Birc6, Eif4g2, Caprin1, Tmbim6, Pde6g, Glul, Trib2, Pde6a, Abca8a, Tuba1a, Atp5f1b, Nedd4, Vtn,
Samd11, Gm45038, Unc13b, Tmem72, Grk1, Rorb, Agtpbp1, Peg3, Hspa8, Pde6b, Fam171b, Atp1b2, Atp5f1a, H3f3b, Calm1, Ankrd33b, Mprip, Gm42669, Rtn3, Gnat1, Atf4, Srsf1, Pcbp4, Pfkfb2, Tmem229b,
Mrfap1, Ctsb, Calm3, Mat2a, Dmd, Snrk, Ckb, Abca4, Mgarp, Sptan1, Nbr1, Reln, Csde1, Gnb1, Mpp4, Wdr17, Tnrc6b, Kmt2c, Hif1a, Akap11, C2cd2l, Eif4a2, Pitpnm1, Dst

Study: GSE61389
